Saquinavir-1500 mg/kg in CMC-Rat-Kidney-5d
Rattus norvegicus, Enrichr library DrugMatrix

Set type: genes differentially expressed in rat or human cells and tissues after a compound
Resource: https://ntp.niehs.nih.gov/drugmatrix/

Up-regulated or higher (290):
Serpina3c, Cox14, Psma5, Cx3cl1, Txn1, Sar1b, Dnajc15, Apcs, Cox19, Mpst, As3mt, Naxe, Anpep, Psmb4, Bud31, Ldhd, Tsku, Pfdn5, C18h18orf32, Rpl39, Fam98a, Slc22a18, Glod5, Rps8, Son,
Inmt, Alb, Chd1l, Vdac3, Dgkg, Baat, Wbp1l, Asic3, Stt3b, LOC690109, Rpl32, Pts, Plaat3, Atp5mf, Eif3h, Mrps24, Rps11, Atp6v0b, Prlr, Klf9, Mif, Tst, Calml4, Pah, Psme1,
Ndufa5, Atp5po, Fuca1, Pdcd6ip, Pop5, Ndufb8, Gsta3, Tmem50a, Tob2, Ftcd, Rps17, Araf, Hspe1, Clybl, Tmem134, Mag, Trim35, Hexa, Tceal9, Park7, Eef1b2, Acadl, Chrac1, Glrx3, Rin2,
Psat1, Ehd1, Slc25a33, Defb1, LOC302085, Hnrnpk, Tff3, Pklr, Fahd2a, Tgm2, Gpx3, Inhbe, Uqcrh, Espn, Fcgrt, Cryz, Hccs, Fmc1, Nedd8, Uqcc2, Ndufb7, Rps20, Smad5, Glb1, Rpl12,
Adh1c, Apoa2, Use1, Kmt2b, Atp1b1, Mpdu1, Scnm1, Galnt2, Trak1, Alad, Pecr, Hrg, Selenoh, Sertad1, Ctsh, Mtarc2, Tacr1, Ncbp1, Tgoln2, Bdh2, Timm10, Mrps23, Clns1a, Ndufb5, Mrpl41,
Nat8f3, Mrpl28, Hspbap1, Diaph1, Popdc2, Cox7b, Luc7l2, Bmpr2, Dhrs1, Ndufaf8, Etfb, St3gal6, Phpt1, Cops9, Psmb10, Coprs, Itpa, Atp6v0e2, Bex3, Chst10, Rps3a, Akap17a, Rhoc, Mrpl18, Npc2,
Eif2s2, Wdfy1, Nlgn2, Mrps33, Fkbp5, Acaa1b, Pc, Mmp14, Ggh, Psmc2, Isca1, Rnf7, Sat2, Ndufa10l1, Churc1, Nsa2, Slc25a30, Cmbl, Mrps35, Rnaset2, Commd6, Psma6, Dgcr6, Stmn1, Alas2,
Rab11a, Fbxw5, Krt7, Tcaf2, Aif1, Jagn1, Rbbp7, Rbp1, Cdhr5, Rps19, Slc6a18, Cotl1, Rarres2, HIST1H4B, Amfr, Pacc1, Prph, Mrpl45, Slc25a4, Dcxr, Rps15, Dapk1, Acsm2, Rbis, Gmfg,
Gchfr, Ndufa3, Ibsp, Smim26, Nme2, Cisd2, Dram2, Sdc2, Jtb, Ndufb2, Tmem256, Palm2akap2, Lrrc42, Slc17a5, Ctsl, Ephx2, Spp2, Dpp7, Pdzd11, Washc3, Gng13, Vps51, Mrpl15, Src, Sert1,
Bach1, Mterf4, Gucy1b2, Adora3, Capn15, Bckdhb, Eps8, Hmga2, Ran, Ppcs, Dst, Ca2, Pgcka1, Uxt, Cwc27, Tpm2, Rpl35a, Lsm5, Slc4a4, Dennd6a, Kcna2, Hao2, Pdcd2, Prdx2, Gbe1,
Ubl4a, Gstp1, Lamp1, Bag3, Mrpl30, Ltap1, RGD1561181, Gss, Tyrobp, Gnptg, Dph3, Gsta2, Gtf2h5, Mrpl27, Akr1a1, Pfdn1, Timm8a1, Prodh2, Msrb1, Nr1h4, Sult1a1, Add3, Kcnt1, Apoc1, Rps10,
Atp5mc3, Urod, Gda, Cmc1, Usp2, Eif4a1, Nomo1, Mgat3, Clta, Babam2, Ndufb11, Mtdh, Slc22a1, Eif2s1, Yrdc

Down-regulated or lower (310):
Abhd14b, Acadm, Acadvl, Acox1, Acsl3, Acss2, Acta2, Actn3, Acy1, Adam15, Adi1, Auh, Agpat2, Agxt2, Ahcy, Ak3, Akr1b1, Akr7a3, Akt1, Aldh6a1, Alkbh3, Anapc5, Ankib1, Anp32e, Anxa1,
Anxa5, Apoo, Arf4, Arl2bp, Arl8b, Armc10, Atp1b3, Atp5f1d, Atp5mc2, Atp5pb, Atp6ap2, Bag1, Bckdk, Bkgd, Bok, Bpnt1, Bri3, Bsg, Btbd1, Btf3, C10h5orf15, C13h1orf116, Calm3, Canx, Capg,
Capn6, Ccdc47, Ccni, Cd63, Cd74, Cdc42, Cdo1, Ces1c, Cfl1, Cggbp1, Chd8, Clcnka, Clic2, Cln6, Cltc, Cmpk1, Cnn3, Coa5, Comt, Copb2, Cox5a, Cpq, Cryab, Crym, Cs,
Csde1, Csrp1, Ctbp1, Cth, Ctsd, Cxxc5, Cyb5a, Cycs, Cyp2e1, Dao, Ddc, Ddit4l, Ddx50, Decr1, Degs1, Dhtkd1, Dio1, Dmgdh, Dnpep, Dock8, Dpp4, Dstn, Dusp7, Echs1, Eci3,
Egf, Emc10, Enpep, Epcam, Eps8l2, Ethe1, Ezh1, Fads1, Fam20c, Fbp1, Fbxl5, Fbxw11, Fh, Fmo3, G0s2, G6pc1, Galnt11, Gatm, Gclc, Gclm, Gdi2, Glul, Glyr1, Gnb1, Gpha2,
Grhpr, Gsr, Gstt3, Gyg1, H1f0, Hadhb, Hcfc1r1, Hebp1, Herpud1, Hibadh, Higd2a, Hipk1, Hk1, Hnmt, Hoga1, Hsd11b2, Hspa5, Hspa8, Iah1, Id3, Idh3g, Igfbp5, Isyna1, Itm2c, Ivns1abp,
Kalrn, Kcna5, Kgd4, Kiaa1191, L1cam, Lage3, Lamp2, Lamtor2, Ldha, Ldhal1, Lrp2, Lyz2, Maf, Maf1, Mal2, Manba, Map4k3, Mccc1, Minpp1, Mpc1, Mpnd, Mrfap1, Mrpl16, Myh9, Ndrg1,
Ndufb10, Nedd4, Neurod1, Nherf1, Ninj1, Nit2, Nudt4, Nupr1, Osgin1, P4hb, Pcbp1, Pck1, Pdia3, Pdk2, Pgam1, Pgk1, Pgm2, Pgrmc1, Phb2, Pitpnb, Plat, Plau, Plbd2, Plcg1, Plekhb2,
Pmpca, Pmvk, Pnrc1, Pnrc2, Poc1a, Pole4, Polr2f, Ppp1cb, Ppp1cc, Ppp2ca, Ppp2r1b, Prcc, Prdx1, Prkg2, Prp2, Psma1, Psmd2, Pttg1ip, Pyroxd2, Rab11b, Rab29, Rack1, Raly, Rap1gap, Rbm39,
Rfk, Rida, Rnasek, Rnf10, Rnf5, Rnpep, Rpl10, Rpl10a, Rpl23, Rpl6, Rpsa, Rraga, RT1-Da, S100a1, S100a16, S100a4, Samm50, Sccpdh, Scoc, Scrn2, Sdcbp, Sdhb, Selenof, Selenop, Septin4,
Serp1, Sgta, Skap2, Slc19a1, Slc22a12, Slc22a2, Slc25a10, Slc25a3, Slc27a2, Slc31a2, Slc38a2, Slc3a1, Slc4a11, Slco1a1, Snw1, Snx3, Sod2, Sostdc1, Spp1, Sptbn1, Srsf11, Srsf5, St3gal5, Stat3, Suclg1,
Sypl1, Tagln2, Taldo1, Tardbp, Thada, Timm23, Tle2, Tmbim6, Tmed2, Tmem176a, Tmem50b, Tmem80, Tmlhe, Tpm4, Tprg1l, Tpt1, Trim28, Trir, Tsen34, Tspan12, Tspan3, Tuba1b, Tubb5, Txndc15, Txnip,
Ugdh, Uqcrc2, Uso1, Vdac2, Vegfa, Vps29, Wbp2, Wsb2, Xylt1, Zfp36l1
